Set: CPC002 VCAP 6H-z-prolyl-prolinal-10.0
Species: Homo sapiens
Database: Enrichr library LINCS L1000 Chem Pert
Set type: genes differentially expressed after treatment with a drug or compound
Resource: https://clue.io/

Up-regulated or higher (20):
- RREB1 (ras responsive element binding protein 1)
- PPP1CA (protein phosphatase 1 catalytic subunit alpha)
- ZNHIT2 (zinc finger HIT-type containing 2)
- ZNF783 (zinc finger protein 783)
- PLP2 (proteolipid protein 2)
- AKR1C3 (aldo-keto reductase family 1 member C3)
- RPA1 (replication protein A1)
- ZNF79 (zinc finger protein 79)
- IFI44L (interferon induced protein 44 like)
- RTN3 (reticulon 3)
- ZNHIT6 (zinc finger HIT-type containing 6)
- CAPRIN1 (cell cycle associated protein 1)
- MAB21L1 (mab-21 like 1)
- LDHC (lactate dehydrogenase C)
- RNASEH2A (ribonuclease H2 subunit A)
- LOC145678
- NPAS2 (neuronal PAS domain protein 2)
- HSP90B1 (heat shock protein 90 beta family member 1)
- APBA1 (amyloid beta precursor protein binding family A member 1)
- TLE6 (TLE family member 6, subcortical maternal complex member)

Down-regulated or lower (19):
ATXN10, HRH3, PDE4DIP, EEF1G, HLA-DRA, ARL3, ATG12, AKR1C1, HNRNPH2, CASKIN2, TP53, BABAM2, CROCC, DDX19A, PIGB, DPY19L2P2, NUP93, PMM2, GYS1
